Gene list: Hydroxytyrosol
Species: Homo sapiens
Database: Enrichr library LINCS L1000 Chem Pert Consensus Sigs
Set type: genes differentially expressed after treatment with a drug or compound
Resource: https://maayanlab.cloud/sigcom-lincs/#/Download

Up-regulated or higher (247):
SLC39A14, SMARCB1, CD99, PCOLCE, CAMK2N1, GTF2IRD1, MT2A, KRT14, CRABP2, MAGEA6, PIK3CD, PMP2, G3BP1, STC2, COL9A2, ZFHX3, CTNND1, KRT81, CIAO3, BAALC, CCP110, GPSM2, MAP1A, HSPA2, MYO5C,
RBM34, PRAME, CA12, S100B, ITPKB, ZNF185, IPO13, LCN2, PPP1R3C, RHCG, RABGAP1, MAGEA1, MAGEA3, CLMN, SCRN1, STEAP3, CLDND1, SCCPDH, PON2, TNNT1, MT1HL1, ANP32B, COL11A1, KRT15, ACTA1,
NFKBIB, MYO6, GOLM1, PKM, ATP6V1D, SLN, CRKL, DNMT1, LY75, ACKR3, RYR1, DLG5, TOR1AIP1, TNC, IL32, MT1X, S100A14, NFE2L1, SNX7, PMP22, MT1G, F13A1, PLPP2, MSN, MCTP2,
F12, KRT6B, LRRC15, CDK1, KRT6A, MID1IP1, MTA1, ATP1B3, GGH, CERS6, RAG1, P4HA1, TOMM34, TMEM41B, MDK, SCN3A, SERPINB5, TMEM176A, PROM1, EGR1, NAB1, CPT1A, OLFML2B, ENO3, YWHAE,
INSIG1, NETO2, BDH2, SMAD1, RUNX1, PRR4, COL2A1, KRT13, TNS3, KCNJ15, TCF12, S100A8, HOXB7, TMEM45A, MACF1, CALU, COMT, TPPP3, KLHDC2, SORBS3, SYNGR3, HIF1A, PFN2, TGFBI, SPRR1A,
PRKX, KIT, ZNF24, CD163, NEBL, CBX5, CERS2, VDR, IRF2, CX3CR1, TPBG, RETREG1, COL7A1, CCND1, CYP2A6, SF3A2, TESK1, F7, EIF1AY, PPFIA1, EPB41L2, FADS1, SPRR1B, SCD, HACD2,
PTDSS1, GALNT10, DFFB, GLUL, SH3BP5, KDM5D, NRN1, SPRR2B, TSPAN14, MAGEA12, MT3, ALDH3A1, EFHC1, SLC20A1, CHPF, FOXO1, POLR2I, GOLIM4, VPS13C, RPS4Y1, PTMS, MINK1, BPHL, DDX3Y, GSTA1,
ABCC1, ENO2, MT1H, ITGA5, MT1E, MAP4K4, ALCAM, POLR2K, SLC39A8, MMP1, VSNL1, NTRK2, INHBB, SNW1, FOXD1, SMAGP, S100A7, SERPINA3, ISG20, MFAP2, PLLP, TDO2, EFHD1, SLIRP, AQP1,
XPO7, NMU, GAB2, SERPINA1, LARP1, LOX, KLHL2, CEMIP2, DVL3, CNOT4, PCCA, HILPDA, MLF1, LEF1, SUPV3L1, TSPAN5, CD200, GATM, RCN1, RRAGD, SERPINB3, PATZ1, NRCAM, SPRR3, GTPBP8,
WIPF1, SLC2A1, OPN3, CTSB, PI3, ERG28, ASCC1, ERBB2, ABCC3, USP7, KRT5, MYL6B, CTSZ, TNNC1, SREBF1, STAG3, RGS3, GSTP1, MT1F, MB, FXYD1, PTPRE

Down-regulated or lower (247):
GUCY1B1 TSPO LGR4 GJA1 TRAPPC6A CYP3A5 ARPC1A PLBD1 P3H2 ETV1 PLA2G2A POLR3K CRK PRDX2 MAF NTAN1 DAPK1 NR2F2 PSMA7 MPPED2 GAS6 TAGLN2 DNMT3B RSAD2 CLC
SLC4A4 CHRDL1 IL6R PDGFRA PCK1 SIGLEC1 CLEC3B ZNF551 BST2 GATA6 HSPB8 PSIP1 POSTN CLIC5 CYP24A1 GNA11 SPART RARRES1 SPC25 ATP2B1 OAS1 CAMK1 FOXF1 LMO4 MBP
EDNRB PSMD10 LYPD1 CDH1 CWH43 NLRP2 FCGR2C FIS1 KLK5 PRKAR2B ARHGAP6 ID4 CD46 THBS1 GLO1 STUB1 ADAMTS1 ABCG2 TATDN2 PAEP WT1 TRIB2 SCYL2 DHDDS PPP2R5E
PRKACB ZNF134 TLE2 CXCL1 PIN1 PTHLH POLR1D ID1 SLC22A3 WWTR1 TLR4 KRT7 RFNG NPY SOWAHC FASTKD5 SLC44A4 ACAT2 MICU2 DSTN LGMN PHACTR1 ARHGEF3 PRG2 TUBB6
ADAMTS5 CITED2 PRKCD ST6GALNAC5 LAPTM4B LUM RELB SLC26A2 CXADR KCNAB1 GNAI1 DHRS11 MPHOSPH8 KCTD20 NFKB2 AOC1 PMM2 RHOH EHF PDLIM3 ESF1 MS4A3 PBX1 KLF4 ZDHHC6
AADAC KIF5C SMC1A RBPMS SGMS1 PLA2G7 ZNF83 OLFM4 NTS BANK1 EGR2 PBX3 BTG2 PHLDA2 PLEK KCNK3 PMEL NAV3 FYB1 TCF21 SCAMP1 TBX2 LGALS1 CTBP2 GULP1
TMEM100 UBQLN2 VPS28 TNFSF10 LIMCH1 ZNF586 NFIB TYMP KLF6 TIMM17B ALDH1A3 MGP PLK2 RGS4 CLGN TCEAL9 NR2F1 PLIN2 SNRPB CD55 SCGB2A2 CPM PCNA NBL1 TDP2
PEX3 PYCARD TBX3 TSPAN8 TM4SF1 ALDH1A2 CHIC2 DACH1 PELI2 TESC NPDC1 EGR3 SPINK1 MRPS16 C7 ABHD17A QPCT CAVIN2 ADGRL2 ZSCAN18 OLFML1 LXN KAZN LCP2 SFRP1
DEPTOR TMEM164 PTP4A1 TCIM NQO2 PHACTR2 PLPP1 PDIA3 TMEM230 ECHDC2 ACTA2 CDKN2C CYP1B1 CEACAM1 ENC1 NPTX1 SNCA AKAP7 SGPP1 KLK2 CALD1 SFRP4 ROBO1 PLAT CD36
ICAM2 CNR1 TGFBR3 PEG3 LDB2 AMIGO2 ANXA10 EIF1AX KCTD12 PTGIS TARP NBPF10 KRT18 RNH1 JCHAIN TM7SF2 SLC25A6 KLF10 F2R GHR CDH6 NEFH
